Genes Up-Regulated In Human Asymptomatic HD BA9 Vs Control GSE129473
Mus musculus, Enrichr library HDSigDB Mouse 2021

Study: GSE129473
Set type: gene signatures collected for Huntington's disease research
Resource: https://www.hdinhd.org/

Genes (93):
Abra, Adamts9, Ankrd37, Arc, Arid5a, Atf3, Bag3, C5ar1, C5ar2, Calca, Ccl3, Ccl4, Cebpb, Csrnp1, Cxcl10, Ddit3, Depp1, Dusp2, Dyrk3, Egr2, Egr4, Eif4a3l1, Fosb, Fpr1, Gadd45b,
Gadd45g, Gla, Gprc5a, H2ac19, H2bc12, H2bc14, H2bc15, H2bc21, H2bc6, H3c13, Hspa1a, Hspa1b, Hspb1, Hspe1-rs1, Ier2, Ier3, Ier5, Ier5l, Ifi30, Il1b, Il1rn, Il4i1, Jun, Junb, Kifc5b,
Ldlr, Lmna, Maff, Manf, Mxd1, Myl6, Myo1g, Ndufaf8, Nfil3, Nfkbid, Nos3, Npas4, Nr4a1, Nr4a2, Nxt1, Olr1, Pecam1, Pitx1, Plaur, Plin2, Pnp, Polr1h, Ppp1r15a, Rgs16, Rgs2,
Rnf122, Sat1, Serpine1, Serpinh1, Sertad1, Slc16a3, Srgn, Stx11, Tcirg1, Tent5c, Thbs1, Tnfrsf12a, Tnfrsf1b, Tnfsf9, Trib1, Ubb, Ubc, Zc3h12a
